Gene list: BRD-K19220233_JNK-9L_HEPG2_24_h_3.33_um
Species: Homo sapiens
Database: Harmonizome dataset LINCS L1000 CMAP Signatures of Differentially Expressed Genes for Small Molecules
Set type: small molecule perturbation
Association: gene-small molecule associations by differential expression of gene following small molecule perturbation
Measurement: gene expression by L1000 assay

Increased expression (99):
1060P11.3, ACKR3, ADD3, ADGRE5, ADO, ALCAM, ALDH1A3, ALDH5A1, AMFR, APOE, ARIH1, ATP2B1, ATP6AP2, BBX, BHLHE41, C6orf62, CCL18, CDKN1A, CRTAP, CXCL8, CYBB, CYP1B1, DMXL2, ECM1, EFNB2,
EGR1, EGR2, EMP1, ENPP2, ESR1, FGF13, FOLR1, FOSB, FOSL1, GAA, GADD45A, GALNT12, GPNMB, GRIA2, GSN, HSD11B1, HSP90B1, IDS, IFITM1, IGFBP2, IL2RG, KCNJ2, KDM5A, LDHB, LEF1,
LGMN, LY75, MAN2B1, MAN2B2, MED13L, MFAP3L, MMP12, NAP1L3, NR1D2, NTS, P4HTM, PDIA5, PDK4, PEBP1, PIGT, PIR, PLTP, PNMA8A, PRAME, PROS1, RCAN1, RPL39L, RRAGD, SCAMP1, SCD5,
SCPEP1, SERPINI1, SH3BP5, SH3YL1, SLC25A36, SPINT2, SRRM2, STAT1, STC1, STC2, SYT1, TBX2, THBS1, TPD52, TRIB2, TSPAN31, TUSC3, TWF1, USP33, VIM, VSIG4, WIF1, XIST, ZMAT3

Decreased expression (64):
- H1-0 (H1.0 linker histone)
- PDLIM3 (PDZ and LIM domain 3)
- IGKV4-1 (immunoglobulin kappa variable 4-1)
- STIP1 (stress induced phosphoprotein 1)
- POU2AF1 (POU class 2 homeobox associating factor 1)
- TAX1BP3 (Tax1 binding protein 3)
- AK1 (adenylate kinase 1)
- SMCO4 (single-pass membrane protein with coiled-coil domains 4)
- CCL20 (C-C motif chemokine ligand 20)
- FCGBP (Fc gamma binding protein)
- IGKC (immunoglobulin kappa constant)
- CCND1 (cyclin D1)
- IGKV1-5 (immunoglobulin kappa variable 1-5)
- PDHX (pyruvate dehydrogenase complex component X)
- TMEM176B (transmembrane protein 176B)
- IGLV2-23 (immunoglobulin lambda variable 2-23)
- MREG (melanoregulin)
- GTPBP8 (GTP binding protein 8)
- NXN (nucleoredoxin)
- SLC38A1 (solute carrier family 38 member 1)
- NDC80 (NDC80 kinetochore complex component)
- XBP1 (X-box binding protein 1)
- ADGRG6 (adhesion G protein-coupled receptor G6)
- PCNA (proliferating cell nuclear antigen)
- SLC38A2 (solute carrier family 38 member 2)
- PACSIN2 (protein kinase C and casein kinase substrate in neurons 2)
- SLC16A3 (solute carrier family 16 member 3)
- JCHAIN (joining chain of multimeric IgA and IgM)
- CEBPA (CCAAT enhancer binding protein alpha)
- EAPP (E2F associated phosphoprotein)
- AURKA (aurora kinase A)
- MYBPC1 (myosin binding protein C1)
- SPTSSA (serine palmitoyltransferase small subunit A)
- PTPRK (protein tyrosine phosphatase receptor type K)
- CD200 (CD200 molecule)
- ERBB2 (erb-b2 receptor tyrosine kinase 2)
- TUBB3 (tubulin beta 3 class III)
- CA2 (carbonic anhydrase 2)
- KRT19 (keratin 19)
- IGL (immunoglobulin lambda locus)
- HMGCS1 (3-hydroxy-3-methylglutaryl-CoA synthase 1)
- GUSBP11 (GUSB pseudogene 11)
- IDI1 (isopentenyl-diphosphate delta isomerase 1)
- TUBB2A (tubulin beta 2A class IIa)
- ZHX2 (zinc fingers and homeoboxes 2)
- MB (myoglobin)
- TXLNA (taxilin alpha)
- TLE1 (TLE family member 1, transcriptional corepressor)
- CCNA2 (cyclin A2)
- LBR (lamin B receptor)
- ASS1 (argininosuccinate synthase 1)
- BAD (BCL2 associated agonist of cell death)
- PPP2R3C (protein phosphatase 2 regulatory subunit B''gamma)
- IMPA2 (inositol monophosphatase 2)
- CTNND1 (catenin delta 1)
- HSPA8 (heat shock protein family A (Hsp70) member 8)
- S100A7 (S100 calcium binding protein A7)
- IGFBP4 (insulin like growth factor binding protein 4)
- ATP1B1 (ATPase Na+/K+ transporting subunit beta 1)
- SYNM (synemin)
- NFIB (nuclear factor I B)
- MTUS1 (microtubule associated scaffold protein 1)
- DCK (deoxycytidine kinase)
- CDC20 (cell division cycle 20)
